Gene list: BRD-K59317601_INK-128_HT29_24_h_0.04_um
Species: Homo sapiens
Database: Harmonizome dataset LINCS L1000 CMAP Signatures of Differentially Expressed Genes for Small Molecules
Set type: small molecule perturbation
Association: gene-small molecule associations by differential expression of gene following small molecule perturbation
Measurement: gene expression by L1000 assay

Increased expression (97):
TRIB2, HLA-F, MARCKSL1, FOXO4, BHLHE41, ARHGAP29, LY96, CASP7, MGLL, CP, SRC, NNMT, WDR13, ENPP4, EDN1, CHI3L1, DUSP4, GRN, ALDH1A1, KLF2, MACF1, TMEM14A, C2CD5, IRS2, PSMB8,
WDTC1, NID2, TNFSF10, CTSA, CAMK2N1, EFNA1, NPTX2, ABLIM1, DUSP1, DNM1, DKK3, TNFSF4, SEPTIN10, MYLK, SPRY1, TM4SF1, CYBA, RETREG2, GPX1, CYP4B1, GNG11, MAFF, LGALS8, GDF15, PLSCR4,
DEPP1, CLDN10, OAS1, CD55, PLPP2, TXNL4B, LY75, TNFRSF21, ETV5, SERPINB9, GSTT1, TFF3, DAB2, HLA-E, MTMR11, VNN1, TXNIP, HNMT, FBP1, LCN2, H2AC25, TUBB2A, FZD6, PLSCR3, 1060P11.3,
HOMER3, UBE3B, FOXN3, MVP, GALC, FMO2, ABCC3, HLA-B, CLEC2B, ATP9A, PLAAT4, CCNG2, DUSP6, PDZK1IP1, MDK, NID1, MX2, BTG1, AGA, TMC5, MEIS1, PLAAT3

Decreased expression (28):
- CRK (CRK proto-oncogene, adaptor protein)
- PDLIM1 (PDZ and LIM domain 1)
- NPEPL1 (aminopeptidase like 1)
- NAT1 (N-acetyltransferase 1)
- CCNB2 (cyclin B2)
- SERPINF1 (serpin family F member 1)
- NT5DC2 (5'-nucleotidase domain containing 2)
- GRWD1 (glutamate rich WD repeat containing 1)
- LRPAP1 (LDL receptor related protein associated protein 1)
- PXMP2 (peroxisomal membrane protein 2)
- EFEMP1 (EGF-like fibulin extracellular matrix protein 1)
- TM9SF2 (transmembrane 9 superfamily member 2)
- ADK (adenosine kinase)
- RAD23B (RAD23 nucleotide excision repair protein B)
- CYP1B1 (cytochrome P450 family 1 subfamily B member 1)
- UCHL3 (ubiquitin C-terminal hydrolase L3)
- CDC20 (cell division cycle 20)
- PGAM1 (phosphoglycerate mutase 1)
- PAICS (phosphoribosylaminoimidazole carboxylase and phosphoribosylaminoimidazolesuccinocarboxamide synthase)
- CCND2 (cyclin D2)
- FKBP5 (FKBP prolyl isomerase 5)
- SLC2A5 (solute carrier family 2 member 5)
- TGFBI (transforming growth factor beta induced)
- SLC7A5 (solute carrier family 7 member 5)
- CPE (carboxypeptidase E)
- XPO7 (exportin 7)
- FHL1 (four and a half LIM domains 1)
- CEP57 (centrosomal protein 57)
